Organism: Homo sapiens
Source: Harmonizome dataset LINCS L1000 CMAP Signatures of Differentially Expressed Genes for Small Molecules
Set type: small molecule perturbation
Association: gene-small molecule associations by differential expression of gene following small molecule perturbation
Measurement: gene expression by L1000 assay

Increased expression (85):
1060P11.3, S100A9, CD163, SCD, LYPD1, THBS1, ORM1, SFN, AKR1B10, TXNRD1, RAB32, AKR1C1, FBLN1, SEL1L3, PTHLH, IDH1, IGFBP7, GPNMB, LOXL2, DSTN, XIST, PRG2, EPHX1, NPTX2, UGDH,
DKK3, SORL1, SLC2A5, GCLM, AKR1C2, CTSB, BAG3, PTGS1, KCNMA1, FTH1, HMOX1, ACKR3, CFI, NQO1, SLC7A11, EYA2, SQSTM1, AKR1C3, LMO3, COMP, CAMP, CSTA, ENTPD1, SERPINF1, PXDN,
TNFRSF21, SERPINA1, CYP4F11, ABCC5, CADM1, MMP9, SPOCK1, HP, CALM3, HSPH1, CA2, CES1, SULF1, ALDH7A1, ABHD4, RBP1, MFAP2, LTBP2, SAT1, LOC100505650, MPO, EPS8, HSPA6, TERF2IP, ELOVL6,
DACH1, S100A8, SPON1, MEF2C, FN1, PGD, KRT6A, CHI3L1, G6PD, JUN

Decreased expression (67):
SLC16A7, PHLDA1, MAL, FABP4, MAGEA3, HPGD, SLC7A1, SFRP1, TSPAN8, ELF5, CEACAM5, TBC1D4, FXYD2, SPRY2, DDX3Y, CRYAB, CYC1, CXCL12, TXNIP, CHPT1, PLAC8, TFPI, CDC20, TNFRSF10B, ATP1B3,
CCN3, CD36, TFF3, TFF1, NPY1R, SELENOP, HOXA10, PPARG, NEBL, KLK11, HES1, CYCS, RBM47, ADIPOQ, XBP1, AQP3, CFD, ADH1B, CALCA, TIMP4, POSTN, IGFBP5, SESN1, LY75, APOLD1,
TOX3, ARHGAP6, TGFBR3, ATP1B1, DUSP5, PIP, ANGPT1, ADIRF, LPL, MYC, KCNN2, MX2, APOD, ZBTB18, PEG10, G3BP1, CHRDL1

Set: BRD-K61033289_15-Deoxy-?12,14-prostaglandin J2_NCIH508_6.0_h_10.0_um
